CPC019 VCAP 24H-BRD-A81282034-10.0
Homo sapiens, Enrichr library LINCS L1000 Chem Pert

Set type: genes differentially expressed after treatment with a drug or compound
Resource: https://clue.io/

Up-regulated or higher (37):
- AKAP13 (A-kinase anchoring protein 13)
- AKT3 (AKT serine/threonine kinase 3)
- AMZ2 (archaelysin family metallopeptidase 2)
- ANKRA2 (ankyrin repeat family A member 2)
- ANKRD12 (ankyrin repeat domain 12)
- ASMT (acetylserotonin O-methyltransferase)
- ATAD2 (ATPase family AAA domain containing 2)
- BNC2 (basonuclin zinc finger protein 2)
- CACNA1I (calcium voltage-gated channel subunit alpha1 I)
- CALHM2 (calcium homeostasis modulator family member 2)
- CANT1 (calcium activated nucleotidase 1)
- CASKIN2 (CASK interacting protein 2)
- CASP10 (caspase 10)
- CCR3 (C-C motif chemokine receptor 3)
- CD81 (CD81 molecule)
- CDKN2D (cyclin dependent kinase inhibitor 2D)
- CHCHD7 (coiled-coil-helix-coiled-coil-helix domain containing 7)
- CLN3 (CLN3 lysosomal/endosomal transmembrane protein, battenin)
- COLGALT2 (collagen beta(1-O)galactosyltransferase 2)
- CRYGC (crystallin gamma C)
- DECR2 (2,4-dienoyl-CoA reductase 2)
- EI24 (EI24 autophagy associated transmembrane protein)
- EP300 (EP300 lysine acetyltransferase)
- ERGIC3 (ERGIC and golgi 3)
- FASTKD1 (FASTK mitochondrial RNA regulator 1)
- FKBP1A (FKBP prolyl isomerase 1A)
- GADD45A (growth arrest and DNA damage inducible alpha)
- HACD3 (3-hydroxyacyl-CoA dehydratase 3)
- IQGAP1 (IQ motif containing GTPase activating protein 1)
- KCNK1 (potassium two pore domain channel subfamily K member 1)
- KDR (kinase insert domain receptor)
- LOXL1 (lysyl oxidase like 1)
- PLS1 (plastin 1)
- PTK2B (protein tyrosine kinase 2 beta)
- SKIC2 (SKI2 subunit of superkiller complex)
- SPAG4 (sperm associated antigen 4)
- SYNGR3 (synaptogyrin 3)

Down-regulated or lower (17):
- BICD2 (BICD cargo adaptor 2)
- TOX4 (TOX high mobility group box family member 4)
- IGF1R (insulin like growth factor 1 receptor)
- ARSD (arylsulfatase D)
- ZNF79 (zinc finger protein 79)
- BSPRY (B-box and SPRY domain containing)
- GNA11 (G protein subunit alpha 11)
- KRT4 (keratin 4)
- OR10J1 (olfactory receptor family 10 subfamily J member 1)
- NPR1 (natriuretic peptide receptor 1)
- ZNHIT2 (zinc finger HIT-type containing 2)
- ZNF783 (zinc finger protein 783)
- ARHGAP35 (Rho GTPase activating protein 35)
- TM4SF1 (transmembrane 4 L six family member 1)
- ZNHIT6 (zinc finger HIT-type containing 6)
- ARHGAP33 (Rho GTPase activating protein 33)
- EN1 (engrailed homeobox 1)
